Organism: Homo sapiens
Source: Enrichr library SysMyo Muscle Gene Sets
Set type: genes differentially expressed in disease samples or models against controls
Resource: http://sys-myo.rhcloud.com/

Down-regulated or lower (63):
AGPAT1 AP006216.5 APC2 ATXN7L2 BOP1 BTN3A2 CAVIN3 CDC25B CHAD CLEC4A CRYL1 DBNL EHMT2-AS1 EIF1AX EIF2S3 FAM149A FAM78A FCGBP FIG4 GLIS1 GMNN HTR5A ITIH1 KCNQ5 KDM6A
KLF11 LAGE3 LPO MAP3K14-AS1 MCRIP1 MIOX NEURL1B NPY6RP PABPC3 PALLD PCBD1 PCYOX1L PDLIM1 PRPH PRRX1 PSG4 PUDP PWRN2 RALB RARS1 RNASEH2A RNU6-64P RP11-285J16.1 RP11-632K5.3 RP11-758H9.2
RP5-947P14.2 RPSAP44 SAXO5 SLC14A1 SPOCD1 TAGLN3 TBC1D21 TMPRSS5 TUBB TUBB4B TUBG1 TUT1 XIST

Set: MGS388 Human biceps male v female GSE28998
Study: GSE28998
